CPC019 MCF7 24H-BRD-K84106030-10.0
Homo sapiens, Enrichr library LINCS L1000 Chem Pert

Set type: genes differentially expressed after treatment with a drug or compound
Resource: https://clue.io/

Up-regulated or higher (25):
USP14 PIGF TJAP1 IDUA ALDH3A2 CBLL1 IL16 SNCA LDHC SPICE1 MRPL15 CEP68 FERRY3 ADH5 PPARG AKIRIN2-AS1 WFDC8 HSD17B11 ACTL7A HUS1 KCNQ1DN FBLN2 ARHGEF10 IL12A TCTA

Down-regulated or lower (56):
- P2RY13 (purinergic receptor P2Y13)
- ARRB2 (arrestin beta 2)
- COL5A1 (collagen type V alpha 1 chain)
- HARS1 (histidyl-tRNA synthetase 1)
- INPP1 (inositol polyphosphate-1-phosphatase)
- CACYBP (calcyclin binding protein)
- DDX27 (DEAD-box helicase 27)
- RNMT (RNA guanine-7 methyltransferase)
- CNOT4 (CCR4-NOT transcription complex subunit 4)
- BABAM2 (BRISC and BRCA1 A complex member 2)
- DEGS1 (delta 4-desaturase, sphingolipid 1)
- ATP6V1D (ATPase H+ transporting V1 subunit D)
- ATP2A3 (ATPase sarcoplasmic/endoplasmic reticulum Ca2+ transporting 3)
- AMD1 (adenosylmethionine decarboxylase 1)
- FXYD3 (FXYD domain containing ion transport regulator 3)
- ARMC8 (armadillo repeat containing 8)
- TIMM17B (translocase of inner mitochondrial membrane 17B)
- CA12 (carbonic anhydrase 12)
- ALAD (aminolevulinate dehydratase)
- HAMP (hepcidin antimicrobial peptide)
- HLTF (helicase like transcription factor)
- CD86 (CD86 molecule)
- FEZ2 (fasciculation and elongation protein zeta 2)
- GML (glycosylphosphatidylinositol anchored molecule like)
- LAMA3 (laminin subunit alpha 3)
- BSPRY (B-box and SPRY domain containing)
- RAB31 (RAB31, member RAS oncogene family)
- ARHGAP28 (Rho GTPase activating protein 28)
- ZC2HC1C (zinc finger C2HC-type containing 1C)
- DDX19A (DEAD-box helicase 19A)
- LSR (lipolysis stimulated lipoprotein receptor)
- ANKRA2 (ankyrin repeat family A member 2)
- DHRS2 (dehydrogenase/reductase 2)
- PSME2 (proteasome activator subunit 2)
- ADAM5 (ADAM metallopeptidase domain 5 (pseudogene))
- GFI1B (growth factor independent 1B transcriptional repressor)
- CADM4 (cell adhesion molecule 4)
- GDF2 (growth differentiation factor 2)
- ARL1 (ARF like GTPase 1)
- CASP3 (caspase 3)
- DUSP3 (dual specificity phosphatase 3)
- PRB1 (proline rich protein BstNI subfamily 1)
- CNTLN (centlein)
- COL8A1 (collagen type VIII alpha 1 chain)
- STAT5B (signal transducer and activator of transcription 5B)
- RALA (RAS like proto-oncogene A)
- DNAJC1 (DnaJ heat shock protein family (Hsp40) member C1)
- DCAKD (dephospho-CoA kinase domain containing)
- CLCN7 (Cl-/H+ antiporter 7)
- ARHGEF18 (Rho/Rac guanine nucleotide exchange factor 18)
- CD47 (CD47 molecule)
- COPS8 (COP9 signalosome subunit 8)
- FCAR (Fc alpha receptor)
- PAFAH1B3 (platelet activating factor acetylhydrolase 1b catalytic subunit 3)
- ATP2B2 (ATPase plasma membrane Ca2+ transporting 2)
- HADHB (hydroxyacyl-CoA dehydrogenase trifunctional multienzyme complex subunit beta)
